# HES6 OE MOUSE GSE36433 CREEDSID GENE 1432 UP

Organism: Mus musculus (genes given as human orthologs)
Source: ChEA3 benchmark signatures
Content: genes that go up after a single transcription factor is knocked out, knocked down or overexpressed (GEO study)

Genes (290):
ABCC4, ACADM, ACSM3, ADAM2, ADAM9, ADGRV1, AGO2, AGR2, ALDOC, AMACR, ANGPT2, ANKRD37, APLN, ARHGDIB, ARMCX1, ASAP2, ASF1B, ASPM, ATL3, AURKA, AURKB, BCKDHA, BCKDK, BHLHE40, BHLHE41,
BMPR1B, BNIP3, BNIP3L, BZW2, CA9, CABLES1, CCNB2, CDC20, CDC25B, CDC45, CDCA2, CDK1, CDKN3, CDR2L, CDT1, CEMIP2, CENPA, CENPM, CENPN, CENPU, CEP55, CHTF18, CKMT1B, CKS1B, CKS2,
CLDN8, COL9A2, COMTD1, COXFA4L2, CPNE4, CRIP2, CRISP3, CTNNAL1, CTPS1, CTSK, DDIT3, DDIT4, DDX39A, DHRS3, DLGAP5, DNASE2B, DNLZ, DOCK10, DPCD, DPYSL4, DUS3L, DYNC2I2, EBP, EFNB2, ELAPOR1,
ELF3, ENDOG, ENO1, ERO1A, F5, FADS1, FAM13A, FAM50A, FAM81A, FANCG, FANCI, FFAR2, FOS, GADD45B, GADD45G, GALNT13, GAPDH, GASK1B, GDF15, GINS2, GMNN, GPI, GPR160, GRPR, GTSE1,
GUCY1A1, H4C3, HAUS7, HBA2, HILPDA, HJURP, HK2, HMMR, HMOX1, INSIG2, IQGAP2, ISG20, KAT2A, KDM3A, KHDRBS3, KIF20A, KIF20B, KIF2C, KNTC1, LAMC1, LDHA, LGALSL, LOX, LPAR3, LSM7,
MAGEA1, MAGEA8, MAGEC1, MARCHF11, MCM2, MCM5, MCM7, MDC1, MELK, MGP, MIF, MIMS1, MKNK2, MMP7, MT1A, MT1G, MT2A, MTFP1, MYC, NAMPT, NARF, NCAPD2, NDRG1, NEK2, NIBAN1,
NLGN1, NMB, NOS3, NOTCH1, NOVA1, NSMCE2, NT5DC2, NUDT8, NUPR1, NUSAP1, ODC1, OIP5, OR51E1, OSER1, PBK, PDE4D, PDLIM1, PDXP, PFKFB3, PFKFB4, PFKP, PGK1, PIGR, PIMREG, PKIB,
PLA1A, PLEKHS1, PLOD2, PLPP3, POLD1, POLE3, POPDC3, PPFIA4, PPP1R15A, PPP2R2A, PRC1, PRR11, PRSS1, PRSS3, PRSS53, PTPRK, PTTG1, PTTG3P, PXDN, PYGB, RAP1GAP, RDH10, RGS17, RGS2, RHOBTB3,
RIN2, RIPOR2, RIT2, RNU1-3, RNVU1-18, RNVU1-7, RPRML, S100P, SACK1D, SAP30, SAPCD2, SARS2, SCNN1G, SF3A2, SH3GLB2, SH3PXD2A, SHMT2, SIPA1L2, SLC16A3, SLC25A6, SLC29A2, SLC2A8, SLC38A1, SLC44A5, SLCO2A1,
SMYD2, SMYD3, SNAPC4, SNAR-A1, SNCG, SNHG1, SNHG7, SNORA12, SNORD104, SNORD13, SNORD3A, SNORD3C, SNORD3D, SOX4, SPANXD, SPC24, SQSTM1, SSNA1, ST7, STC1, STC2, SYT4, TACC3, TFPI, TK1,
TKT, TLL1, TM4SF1, TMEM123, TMEM45B, TMSB10, TMSB15A, TOMM40, TOP2A, TOX3, TRIB3, TRIP13, TRIT1, TROAP, TRPM4, TRPM8, TSEN54, TSPAN13, TSPAN8, TSPY2, TSPY4, TSPY8, TTK, TUBB3, TYMSOS,
UGT2B10, UGT2B11, UGT2B28, UHRF1, VIM, VSTM2L, WDR13, WDR45B, WSB1, YBX3, YJU2B, ZMYND19, ZNF395, ZNF622, ZYX
